Organism: Homo sapiens
Source: Harmonizome dataset NIBR DRUG-seq U2OS MoA Box Gene Expression Profiles
Set type: drug perturbation
Association: gene-drug perturbation associations by differential expression of gene following drug perturbation
Measurement: gene expression by RNA-seq

Increased expression (1):
- RPS18 (ribosomal protein S18)

Gene list: BA-37-NF64_1uM
Dose=1uM, Fenofibrate, APOA1 Expression Enhancers;PPARalpha Agonists targeting PPARA (Novartis, 3339)
Link: https://pubchem.ncbi.nlm.nih.gov/compound/3339
